Organism: Homo sapiens
Source: BioGRID ORCS
Library: Human CRISPR Library v.1.1 (CRISPRn, knockout, Cas9)
Format: Pool, negative selection
Genes scored: 17995
Analysis: BAGEL
Hit criterion: Score.1 (Bayes Factor) > 0.0
Study: Behan FM (2019), PMID 30971826

Hits (1778):
NAA38, SAR1A, SUPT16H, PMF1, RPL10A, MAT2A, KIF23, PPIL2, MED6, CDK11A, LSM5, RBX1, U2AF1, CKAP5, TBCB, ERCC3, RPL12, LSM7, RPL23, TCP1, SRSF3, SRP54, SRP19, SPC25, SNRPG,
SNRPF, SNRPE, SNRPD3, SNRPA1, SLU7, SF3B5, SF3B3, SF3A3, SF1, SEC61A1, SACM1L, RUVBL2, RRM1, RPS8, RPS7, RPS3, RPS29, RPS28, RPS23, RPS21, RPS20, RPS19, RPS18, RPS15A, RPS15,
RPS14, RPS12, RPS11, RPL6, RPL5, RPL37A, RPL36A, RPL34, RPL32, RPL31, RPL3, RPL26, RPL24, RPL21, RPL19, RPL18A, RPL17, RPL15, RPL13, RPL11, RPA3, RPA1, RINT1, RGPD6, RFC5,
RCC1, RAN, RAD51, RACGAP1, PUF60, PSMD6, PSMB6, PSMB3, PSMA6, PSMA3, PSMA2, PRPF38A, PRPF31, PRPF19, PRELID1, PPWD1, POLR3B, POLR2K, POLR2G, POLR2C, POLR2B, POLR2A, POLR1B, POLD1, PHF5A,
PHB2, PHB1, PFDN6, PCNA, ORC6, NUTF2, NSF, NPIPA5, SNU13, NEDD8, NCBP2, NARS1, CIAO3, NAPG, MFN2, MED14, MED11, MARS1, MAD2L2, MAD2L1, LSM3, LSM2, LRR1, LONP1, KIF11,
ISCU, IPO11, IARS1, HSPA9, HMGCS1, H2BC15, H2BC7, H2BC3, GSPT1, GPN2, GINS1, GGPS1, FAU, FARSB, FAM86B1, ESPL1, EIF4E, EIF2B2, EEF2, EEF1A1, DTL, DNAJC9, DHDDS, DDX56, DAD1,
CTDP1, CSE1L, CPSF3, COPB2, CLP1, CDC7, CDC27, CDC16, CCT4, CCT3, CCNK, BRF2, BCL2L2-PABPN1, BANF1, AURKB, ATP6V1C1, ATP6V1B2, ATP6V0C, ANAPC10, ANAPC1, ABCE1, TSLIG1, YARS1, XRCC6, XAB2,
WDR74, WDR33, WDR1, VPS25, VCP, UXT, USP39, UPF2, UBTF, UBL5, POLR1F, TICRR, ACTL6A, GTPBP4, ALG11, ERH, INTS11, SUPV3L1, CENPK, PSMC5, SEC13, WDR75, NOP58, IGBP1, COPB1,
ATP6V1A, ARIH1, POLR3A, SKIC8, SUPT5H, PSMC3, RPL36, ACTR10, MED20, STX5, TTC27, LTO1, ALG1, TRMT112, TIMM9, SSU72, PKMYT1, ABCB7, SNRNP25, RANGAP1, ATP2A2, SMC4, EIF3A, SRSF2, MIS12,
TUBG1, HAUS1, WDHD1, THOC2, SARS1, PSMB2, NAA50, CPSF2, SNW1, DNM2, DBR1, NOP16, SMU1, DYNC1I2, SNRPB2, RTF2, MAK16, TRAPPC3, TRAPPC1, MCM7, UBA52, MCM5, EIF6, AFG3L2, SNAPC3,
CCT8, ALG2, NUBP1, SBDS, NCBP1, ATP6V0D1, SNRPD1, RPA2, POLR2F, POLR2D, NOP56, TRAPPC8, LAS1L, SPC24, TRNT1, SF3B6, EIF4A3, RACK1, EPRS1, ACTR2, AARS1, NOL6, MED31, PLGLB2, SNUPN,
COPS5, SPOUT1, SRSF7, PSMA7, RPS16, DKC1, CINP, CHAF1B, GPKOW, PSMG4, EFTUD2, DDX21, SOD1, DDB1, SUPT6H, RPL30, CDK9, RPLP1, SF3B4, KIN, GPN1, HAUS6, CDC23, CRKL, PAK1IP1,
SKP1, NSL1, RCL1, CTCF, CFAP298, USP5, TAF6, NVL, PGGT1B, MCM3AP, RPF2, GTF2B, POTEM, CENPM, MED4, RPL7, NIP7, SMG6, GNL3, TRMT5, UBE2M, CDK1, EIF3I, HEATR1, COPZ1,
PSMC6, RBM17, USP37, MFAP1, UTP6, RRN3, TOP3A, CCND1, PNO1, QARS1, ALYREF, KARS1, PYROXD1, DENR, GTF2E2, NUP88, NAPA, POLD2, OGT, RPS5, NAT10, PES1, PSMB5, SYMPK, RPP14,
POP5, RBBP4, VPS28, PSMD12, MDN1, ECD, SNRPB, XPO1, NIFK, RHEB, EIF2B4, ARL2, CTR9, BUB3, PRELID3B, VPS52, TXNL4B, TSR2, PSMB7, MRPL34, VARS1, MCM2, MTREX, ZPR1, PSMD3,
RPL27, RIC1, DDX54, PSMB4, RPL27A, PRPF8, LARS1, BIRC5, CSTF3, TUBGCP4, STXBP3, CDC5L, PLK1, LSM4, SMC1A, GINS2, CNOT3, POLR3F, HJURP, RPL8, DARS1, WDR46, TTC1, ARFRP1, SDAD1,
PPIL4, DDOST, DDX59, RBM14, POLA2, COPS6, CDC45, EIF3F, UBE2I, CARS1, POLR3H, RPS13, KAT8, EXOSC3, CDC20, HNRNPL, AQR, RPP25L, ARCN1, DDX18, ATP5F1C, THOC5, GRPEL1, INTS7, EIF3CL,
GEMIN6, SCFD1, PPP1R8, RPP38, SPDL1, RSL1D1, EXOSC9, SRSF1, TPX2, EXOSC6, NUCLEOLIN, NGDN, CCNA2, MRPL28, PMF1-BGLAP, RIOK1, RBM25, DHX37, TUBGCP2, PABPN1, SART3, DMAP1, KRR1, SOD2, TIMM13,
EIF4A1, TAF1B, COPS4, ZCCHC9, NUP93, NUP43, EIF2B3, GTF2E1, NHP2, PRPF40A, POLR2H, MED30, TIMM10, ISG20L2, PPAN, NRDE2, ZNHIT2, HAUS4, DHX15, SMG1, RPAP1, MYC, TOPBP1, SNRNP70, NELFCD,
ATP5F1D, CCT6A, SENP6, CMPK1, RPL38, PAM16, COX7B, TONSL, UTP25, POP1, CCNH, PHAX, PRMT1, ATP5PB, WDR18, VMP1, RBMX, STX18, EIF3D, EIF5A, WDR12, SDE2, ELOB, DHX9, INTS9,
BCL2L1, KPNB1, PCBP2, DGCR8, DNAAF10, NEDD1, MAGOH, CAPZB, WDR82, DUT, CCNL1, SNRNP200, PTPN23, CIAO2B, RRS1, RPSA, PCID2, GRB2, SMC3, TRIAP1, CDIPT, EXOC1, PPP1R7, XRCC5, EIF3B,
POLR2E, CLTC, PRPF4, FBXO5, CRNKL1, TNPO3, PPP1R12A, TANGO6, CHEK1, EXOC3, MYH9, ATXN10, PTPN11, GMPPB, PAFAH1B1, ELAC2, EIF1, CDC42, YJU2, RMP64, ATR, UTP20, ATP5F1A, LUC7L3, CHMP6,
TSG101, RPL7L1, RPL23A, TOMM22, MRPS21, COA3, WDR43, INTS4, HAUS5, HAUS7, CHMP2A, TRAPPC11, NUP133, ARPC4, H3C13, STX4, CDT1, RPS24, NUP160, MED28, RARS1, EIF2S3, URB2, RABGGTB, RRP12,
UTP15, BUB1, NOPCHAP1, GNL3L, FCF1, ZRSR2, TPR, SNRNP27, NAA15, VIRMA, SAMM50, TOP2A, MED18, RPL7A, PSMA1, RBBP5, DCTN6, STRAP, ATP6V1E1, SPCS3, PDPK1, ZBTB35, NRBP1, URB1, MED17,
LYRM4, DDX47, MPHOSPH10, UFD1, SEM1, FIP1L1, TARS1, UBA1, BYSL, GINS4, ACTR3, MRPL21, CENPN, CTPS1, ZNF407, ARMC7, PWP2, SYS1, TSR1, LCE1E, ATRIP, INTS2, NSA2, EXOC5, KNL1,
PNPT1, MZT1, SS18L2, DDX51, DHX16, UPF1, ENY2, THG1L, SNRPD2, CTNNBL1, RGP1, EXOSC7, TFIP11, NMD3, RRP9, PDCD11, SLC25A3, WDR70, CENPW, CLSPN, BUD23, FARSA, MRPL47, GARS1, NUDT21,
RPL14, SNF8, CDC123, ATP6V1H, SF3B1, PSMB1, THOC7, NOL8, ATP6V0E1, HNRNPK, LETM1, TUBGCP3, RIOK2, TCOF1, YKT6, TXNL4A, EXOSC4, ACTG1, URI1, NHLRC2, GTF2H1, VPS45, DBF4, CWC22, RTCB,
RRM2, COG8, EIF2S1, CCT2, NOC4L, SSRP1, CCT7, COPS2, TUT1, UROD, MRPL35, RPL18, POLR2I, DDX10, RUVBL1, RPS9, PPP1CB, PFDN2, COPA, NOC2L, SF3A1, TP53RK, RFC3, SF3A2, NOL12,
U2AF2, DNAJA3, HAUS3, PRIM1, FNTB, IMP3, CHAF1A, THOC3, CSNK1A1, GTF3A, MCM6, NOL9, MEPCE, MED12, PREB, NUF2, ATP6AP2, ERVW-1, DNAJC19, PSMA5, GPS1, TOP1, OPA1, GTF2A2, SRP72,
PPP2R1A, WARS1, THOC1, SLC35B1, ETF1, SARS2, WDR77, TIMM44, PRPF38B, RBM39, GTF2F1, NPAT, NRF1, EXOSC8, CCDC86, NCAPG, RFC2, NOB1, CRCP, RAD21, PSMG3, TXN, RAD17, RPS27A, RGPD2,
NDUFC2-KCTD14, GTF3C2, NDUFA11, NOP14, CCDC59, AAMP, UBAP1, RFC4, BCLAF1, MRPS14, HARS1, MTOR, POMP, DYNLRB1, CIAO1, CHCHD4, YEATS4, EXOSC2, DDX20, TTK, UBA2, CHMP7, GUK1, SAP30BP, RNMT,
DPAGT1, WTAP, NELFA, CMTR1, PCBP1, DDX52, SNRNP35, GET3, CCNC, TTI1, RBBP8, ARPC3, CDC73, CUL3, NPM1, MRPL45, USP10, ABCF1, INTS8, RNGTT, ELL, COPS8, UQCRQ, TRAPPC13, RPS19BP1,
URM1, DIMT1, SRPRA, AGAP7P, POLE2, HINFP, PSMA4, YAE1, LIN52, POLR1C, UTP4, RPL13A, KRTAP9-4, HYPK, POLR2L, SLC39A7, H2AC14, EIF1AD, SRBD1, RPL4, H2BC9, H2BC4, ATP6V1D, COX20, SNAPC1,
POLR3C, DHX8, SGO1, SEC61G, BCAS2, MAX, DDX49, VRK1, DDX42, TUBB, IMMT, GEMIN7, PPP1R11, RSL24D1, ELP6, FNTA, MRPS10, NOM1, PPIAL4G, GTF3C1, MYBBP1A, VPS16, NUBP2, UTP11, DTYMK,
WBP11, ELP2, MED29, U2SURP, CDC37, THAP1, YY1, CRLS1, BNIP1, SIN3A, ATP6V1G1, PAF1, HNRNPC, MRPL41, ISCA2, PMPCB, PSMC1, DPH3, GTF2H2, SYF2, RPP30, ERCC2, EEF1G, PDRG1, TIMELESS,
RBBP6, PSMD14, POP4, MRPL44, PSMD2, MRPS33, PTTG1, SMG7, CLNS1A, RRP1, NDUFC2, NUS1, SNAP23, ELP3, MIX23, SFPQ, COQ4, PDCD7, SRRM1, CHMP3, BTAF1, TBCA, BET1, PRC1, GRSF1,
RASA4, AATF, SNAPC2, PSMD1, DDX41, MRPS25, ARF4, WNK1, YPEL5, TAF10, H2BC13, HSCB, RAMAC, EIF3J, USPL1, POLA1, LCE2A, PELP1, ABT1, ALDOA, WDR25, RAE1, GBF1, CSNK2B, SRRT,
OSBP, RPLP2, RPL22, MRPL55, PIK3CA, TUBGCP6, MED19, COPE, MRPL53, POP7, MRPL36, METTL14, FDX2, ERCC6-PGBD3, TBCD, GEMIN5, CDC6, DYNC1H1, TRAPPC5, TAF1, SMNDC1, EBNA1BP2, AFG2A, FCGR1BP, INTS1,
DONSON, KIF14, TOMM40, SRPRB, GGTLC2, COG3, RPP21, COX6C, BCCIP, DAP3, ARL1, MTG2, BOP1, RAD1, NCAPH, CPSF6, AHCTF1, RPL35A, USP36, PPA1, NLE1, CENPA, RPS6, DDX27, USP17L5,
NUP85, PKM, TRAPPC2L, ALG13, COX6B1, EIF3C, WDR3, RBSN, MTIF2, MED10, INTS3, EIF5B, MMS19, DCTN3, COX17, ORC1, EIF2B5, NOL10, TTI2, DHRSX, SDHC, HSBP1, NUDC, VPS54, YBX1,
ILF3, MRPL37, WDR36, DPY30, GOSR2, NOP10, ALG14, RAB6A, LTV1, ZBTB11, SRSF11, TUFM, ALG1L1P, SRFBP1, LSG1, HSPA8, DHX36, DUXA, SLC25A5, BUD13, GPI, ZBTB17, TRRAP, GTF2A1, UBE2L3,
ANKLE2, NELFE, CDK7, PRMT5, UTP18, NUP155, RAC1, ANAPC2, KCMF1, EIF3M, PPP1R10, TUBA1C, TTC4, KRTAP5-6, FTSJ3, SF3B2, POLR3G, ELOC, INTS10, GRWD1, KANSL2, RFT1, NPLOC4, POLD3, MRPL19,
FAM133A, RPAP2, EIF1AX, NUP98, MRPL16, POLE, ANAPC5, ORC4, HTATSF1, ATP6AP1, EXOSC5, AFG2B, DSN1, VDAC1, DCTN2, EIF3G, TMA16, NDUFB9, PLK4, HCFC1, CNOT7, ERCC6L, CENPI, ILF2, CYCS,
CHMP4B, KRTAP4-11, ATP6V1F, EIF2S2, RPN2, ZMAT5, ZC3H8, CTAGE9, PRPF3, NELFB, SMARCA5, TAF1A, TARDBP, RFC1, PGK1, RPS10, BRF1, MT1E, HUS1, BRIX1, SLC7A6OS, TMEM41B, MED7, CACTIN, SNRNP48,
TAF1C, ZNG1C, XRN2, POLR1A, MVK, NDUFB3, SRP9, NUP205, UBB, UQCRB, TRAPPC2, NUP214, DCTN5, MRPL20, RPL35, MED22, VPS37A, LSM6, NOL7, SNAPC5, NDC1, RMI1, MRPL18, USP8, ELP5,
WDR48, SRF, POLR3K, MCM3, WDR7, HNRNPM, SHQ1, DNAJC17, HAUS8, RBMX2, SAP18, SMC2, MRPS18C, MRPS12, SEC63, EIF5, TIPIN, MRTO4, RAD51C, CDCA5, SHLD1, H2AC17, XRN1, MTBP, POLR1E,
SSBP1, CPSF1, NDC80, MRPL43, MASTL, PISD, TUBGCP5, MCM4, TOMM20, DNAJC8, PRKRIP1, GTF2H2C, NDUFS2, RPLP0, MRPL46, BARD1, DR1, HSPE1, PPP1R2, VPS18, CCDC174, MARS2, USP7, RNF103-CHMP3, SUPT4H1,
MED9, PDSS1, CDC26, MRPL17, VMA22, NDUFV1, PTMS, TPI1, AP1S2, CLASRP, SCD, METTL17, AARS2, SSX2, ESS2, MRPS28, RRP7A, ICE1, NBAS, GPN3, LCE1A, VHL, NUP107, SLIRP, YARS2,
TERF1, RBM48, ELP1, CHERP, MCMBP, RBMXL1, 729574, MRPS34, TELO2, PPIL1, AP2S1, PTAR1, DNAJC11, MMS22L, WDR5, NDUFA6, EIF5AL1, AKTIP, GFM1, DDX5, LCE1F, SKA1, ZNHIT6, FAM32A, PITRM1,
ATP5MG, SRP68, DHX38, RPP40, DNAJA1, DHFR2, CSTF1, TRMT10C, POLR1H, MRPS26, RPAP3, RNF20, UBR4, RRP15, RHOQ, SNRNP40, MRPS22, MNAT1, MRPS5, RPUSD4, H2AC12, MLST8, TAF12, NUP35, AK6,
NAA25, YTHDC1, RPS2, CTU1, PGAM4, SUZ12, NFU1, UBE2H, HYOU1, ELP4, MRPS27, MCM10, SON, SSB, CFAP20, COG7, CCT5, DEFB103A, CNOT9, ING3, NDUFS5, MRPL38, SRCAP, KRTAP5-11, NUMA1,
RNPS1, EMC1, MTPAP, NOL11, SMC6, VMA12, NASP, FBXW11, UBA6, CIAPIN1, FAR2, MED27, MCRS1, GEMIN8, USP1, MRPL23, ICE2, SRP14, DNTTIP2, DIAPH3, IMP4, MCL1, KDM2A, RPF1, NOP9,
PARS2, ACTR6, NSMCE3, SMG5, COG4, PWP1, MRPL11, TPRKB, CENPL, MRPL10, GABPB1, RABGGTA, ARPC2, ZNF236, UQCRFS1, HMGCR, MRGBP, XRCC3, XPOT, KRTAP5-10, SUGT1, COX10, FSAF1, PRPF18, MED21,
AGBL3, VPS53, EXOC8, IPO7, EEF1B2, MYL6, PLRG1, ZNF705G, GTF3C3, REV3L, IARS2, ORC5, REXO2, LCE2B, MRPL54, SPTLC1, BPTF, EXOC2, PRPF6, POLR2M, PSMD7, SPRTN, OSGEP, COA5, PMPCA,
POTEI, DNLZ, NUP50, PSMC4, NAA10, MRPL9, PDE12, GOLGA6A, PGAM1, NDUFB7, GTF2F2, TAF7, LAMTOR3, TIMM17A, SLBP, DNMT1, PRPF39, SPCS2, ADAR, PGD, IFITM3, TEFM, DDX24, ASCC3, INO80,
TFB2M, LYRM2, UQCRH, SSX4, NOLC1, INO80B, GMPS, LENG8, POLR3E, RPS4X, MRPS11, CDC40, CAMLG, POMZP3, UBE2D3, SMARCB1, TIMM22, NANP, RBM28, AKR1B15, TEX10, HEPN1, SNRPC, PSMD13, UBIAD1,
GTF3C5, IDH3A, ATP5PD, SFSWAP, CENPC, MRPL48, KANSL3, CDCA8, PIK3R4, EDF1, COX19, RRP36, DDX23, MRPS30, NDUFB1, VPS36, TRPM7, TUBA1B, RBM42, MRPL58, MRPS2, CCDC12, COX5A, ANKRD49, STAMBP,
MRPL3, NDUFC1, UBA3, SEH1L, YWHAZ, EGR2, MRPL27, BRD8, GTF3C4, H2BC11, POLR1D, BUD31, CLPP, CNOT1, CENATAC, COQ2, GINS3, LCE2C, NUP62, PCDHA2, NUP54, ZNG1A, HNRNPU, SKP2, RPTOR,
SHLD2, CRCT1, PPIE, BACC1, RPAIN, ENO1, SLC25A26, CMC1, RNPC3, BUB1B, VPS41, DNM1L, AURKA, DDX46, PRDX3, WDR55, NDUFB5, TFAM, KRTAP10-4, BNIP3, MRPS18A, HDAC3, BCS1L, UTP14A, INTS15,
POTEG, MRPS35, MRPL52, UGT1A5, AASDHPPT, STAG2, WEE1, VPS50, PRKACA, NDUFA5, H3-4, FKBP1A, RAD9A, TFB1M, TSEN54, CFL1, PAXBP1, LIAS, LRPPRC, GADD45GIP1, PFN1, MRPL32, THAP5, MRPL1, ECT2,
NDUFB6, VPS35, PIGY, PCF11, LCE2D, PPP4C, TMEM183A, GGTLC1, RAB18, CHCHD3, GAR1, EIF3L, HMGA1, ZNF335, RTRAF, DSEL, PSMD11, IER3IP1, NCK1, TFDP1, SLC9B1, SVBP, SPANXN2, SMARCE1, HSPA5,
GNL2, TMED10, LUC7L2, METTL3, CD3D, CDK12, PPP2CA, ARPP19, DDX28, LSM11, TAMM41, TBL1XR1, NDUFA3, LIN9, CHD4, EIF3E, FXN, ZNF593, LENG1, NIPBL, CWC25, AURKAIP1, NFYA, ZNF830, GOLT1B,
SINHCAF, KRTAP19-7, GMNN, TSEN2, RWDD4, FASTKD2, EIF4G2, VDAC2, RCOR1, AIFM1, ANAPC4, NXF2, NDUFA8, GEMIN4, CUL1, ZNF658, CTU2, DHX30, FOSL1, OLA1, TSEN34, COX8A, BRD4, RPL26L1, PRR3,
E4F1, POLR1G, ANLN, KCNJ9, C6orf89, ATP5PO, RNASEK, NOP53, RILP, GPHRA, HNRNPA2B1, NDUFB4, KRT86, TBC1D3F, SAP130, RRAGA, NRDC, DDX11, IPO13, KCTD10, PLAC9, MTRF1, H2BC8, CEP97, MCPH1,
MRM2, YJU2B, APC, KRTAP12-4, YIPF5, DNAJB6, METTL16, DLD, NDUFB2, CWF19L2, HCCS, KRTAP19-3, C19orf25, CDAN1, QRSL1, MRPS15, DIS3, ISCA1, AK2, ZC3H13, TBL3, FECH, OTOP1, VPS51, BMS1,
COMMD2, HGS, FBL, NXF1, CENPE, AP3S1, MRPS6, RHOA, DERL1, API5, LGALS9, TFAP4, MRPS24, TAF1D, TBCE, PTMA, SLC2A1, UBE2NL, SEC62, POU5F1, WNT6, ARHGAP11A, METTL9, GABPA, CCDC90B,
ZCRB1, RPL29, BANP, CCAR1, NSUN4, SMS, SPPL3, LDHA, EMC7, MED8, RANBP1, ANAPC11, DHX35, NUDCD3, DDX1, UCHL5, TUBG2, H2AJ, MRPS31, C12orf75, MRPL42, ISY1, MCTS1, CTDNEP1, GTPBP8,
KATNB1, TIMM50, EP400, DROSHA, NFYC, OIP5, PNN, HSPD1, LMNA, MICOS10, LCE3D, ICMT, GLE1, MRPS23, MRPL24, BAK1, PLG, COX16, NCKAP1, TARS2, EED, RCN2, TGS1, RBM22, ZNF479,
WBP1, YWHAE, WAPL, ALG5, ZNF574, INTS5, FAM25A, SPRR2G, KRTAP4-7, CYP3A43, NDUFB8, RICTOR, TMEM167A, MRPL14, IK, UBE2V1, TAF13, VCL, SCO1, CCDC179, PSG2, PFDN1, SART1, RRAGC, GABARAP,
UQCRC1, PSMC2, NCKAP5L, LIG1, RAB28, RNF168, MRPL33, COX7C, UROS, TMEM14B, RTN4IP1, ADAM21, RPE, CAP1, HAPLN2, LLPH, SLC4A7, NFYB, INS, CIP2A, C1orf52, NDUFS1, KRTAP5-3, TSFM, DSCR4,
INTS12, SNIP1, TCERG1, GNB1L, EXOC7, SEC16A, NDUFA13, TAS2R46, COG6, KRTAP21-1, PARP11, NDUFS7, NUFIP1, FAM91A1, PPP1R15B, NRBF2, F8A3, TBCC, RTF1, MIS18BP1, DKK1, CEP70, BCL10, FBXL12, NDUFAF1,
OXA1L, MRPL30, IDI1

Screen: Cell-essential genes in Ca9-22
Genes with a Scaled Bayesian Factor (BF) greater than 0 were identified as fitness genes (hits) for this cell line in this CRISPR screen. The modified BAGEL analysis computed gene-level BFs by the sgRNAs by averaging them instead of summing them. A 5% FDR threshold was used.
Cells: Ca9-22 (Gingival Cancer Cell Line)
Setup: Timecourse, 14 Days
Phenotype: cell proliferation
